fluorouracil homo sapiens gpl550 gds845 chdir
Homo sapiens, Enrichr library Drug Perturbations from GEO 2014

Study: GDS845
Set type: genes differentially expressed after treatment with a drug or compound
Resource: http://www.ncbi.nlm.nih.gov/geo/

Up-regulated or higher (128):
SLC35C1, SLC10A3, DEPDC1, AF085826, UGT8, AK025180, E2F1, GRHL1, CSNK2A2, ZBTB6, LIF, NAMPT, ADAMTS12, GNAI3, RIOX1, WAC-AS1, XPA, MTNR1A, HSPA8, RNF24, AJ227870, TCTN1, S100A11, EXOSC8, FOXP1,
ANP32B, STEAP2, AK021462, AF113018, SNRNP27, BACE2, LMO7, ECEL1, NR2F2, AF075103, W87528, 7990, PSMB10, NCAPG, SCFD2, DHX36, TLN2, CDC20, ATP2B1, NPTXR, 17422, 19597, ACSS3, CTNND2, LSM6,
CAMSAP1, PDZD8, 19964, RRP7A, PIEZO1, MAD2L1, PPP2R3A, SLC7A1, IFT140, MIOX, IL6ST, DCC, TFRC, RTEL1, TWF1, KIF14, AL080215, AK024224, CFAP91, MCM10, AL359932, CHRNA10, DNAJB9, CDKN2C, PLK4,
SLC33A1, ZMYM1, CD276, CDK2, TMEM158, PI4K2B, AK025276, PRXL2B, CEBPG, DHX29, AMH, PHLDA1, KIF23, MTMR6, ITPR1, CA9, CTDSP1, MAP7D1, AF088048, SEPTIN10, MAFG, CXCL8, 19361, TRDMT1, 19362,
MGLL, MECP2, CARD18, L42354, AAMDC, TRIQK, LCOR, NDC80, SLC4A8, CCDC174, AJ227865, RAD9A, AW511174, UBE2C, NR1I3, TMED2, IGES, AK022040, D16912, ABCB8, KYNU, PSORS1C2, MRM1, SUPT20H, USP53,
CDK12, FAM76A, UBE2D1

Down-regulated or lower (120):
19383, 19555, 19646, 19796, 19890, 20059, ADM5, AF085822, AF085888, AF086076, AF086488, AK021523, AK021538, AK022038, AK022839, AK024092, AK024130, AK024567, AK024898, AK026359, AK027139, AL049423, AL080106, AL110176, ATOSA,
ATXN3, BCL2L11, CALCA, CCPG1, CDC7, CTCF, DEFB103B, DENND2D, DIRC3, DSG3, EDRF1, EGFR, EPB41L4B, EPG5, FAM114A2, FASTKD1, FAT2, FBXL20, FBXW10B, FUT8, GASK1B, GRHL3, GTPBP8, HELZ, HES2,
HMGCR, HOXA10, HS2ST1, HSPG2, ID3, IGFBP2, IL18R1, INPPL1, IRF6, KCNMB4, KRT13, KRT15, L77613, LRRN2, LTF, M24751, MAFB, MARCHF6, MINAR1, MTM1, MYCT1, N4BP2L2-IT2, NEFL, NFIL3, NREP,
PAX9, PEX6, PIK3R3, PLIN1, PMPCB, POLE4, PPP2R1B, PTER, RAB25, RABEPK, RACK1, RALGDS, RGS12, RGS17, RHOT2, RNU4ATAC, SEMA6A, SERPINF1, SESN1, SFRP1, SIAH2, SIRT1, SLC26A6, SOD2, SYTL2,
T83209, TAF5L, TEF, TFEC, TLE2, TMEM267, TMEM268, TMT1A, TNNI2, TRHDE, TRIM22, TRIM23, TSFM, U00958, U84515, VWA8, Z36825, ZFHX3, ZNF134, ZNF200
